CHD6
Homo sapiens, Harmonizome dataset LINCS L1000 CMAP CRISPR Knockout Consensus Signatures

chromodomain helicase DNA binding protein 6. This gene encodes a member of the SNF2/RAD54 helicase protein family. The encoded protein contains two chromodomains, a helicase domain, and an ATPase domain. Several multi-subunit protein complexes remodel chromatin to allow patterns of cell type-specific gene expression, and the encoded protein is thought to be a core member of one or more of these chromatin remodeling complexes. The encoded protein may function as a transcriptional repressor and is involved in the cellular repression of influenza virus replication. [provided by RefSeq, Jul 2013] (NCBI Entrez Gene Database, 84181)

Link: https://ncbi.nlm.nih.gov/gene/84181
Set type: gene perturbation
Association: gene-gene associations by differential expression of gene A following perturbation of gene B
Measurement: gene expression by L1000 assay

Increased expression (248):
ADO, NFATC3, CYP1B1, SFRP4, ELOVL5, ACTA2, UCHL1, RAMP1, EGR2, QPCT, TSPYL5, STEAP1, PCCB, FIS1, DCN, PLN, NELL1, LGR5, IFI6, CCNB2, TESC, AKR1C3, PDGFRA, CST3, CDC42EP3,
MANSC1, IRS1, VEGFA, HNMT, RIN2, ECM2, CSGALNACT1, PEG3, PDZRN3, PAGE4, GSAP, G0S2, LY75, CEP15, SCD, ZBTB20, TMEM106B, SORD, ADIRF, TMEM14B, RPS6KA2, SRC, SOX9, CNTN1, GJA1,
SLC4A4, CHRDL1, RLIG1, LPAR1, GREB1, FAM171A1, ANXA4, MARCKSL1, CLC, HMGB2, HMGN4, SSPN, PRKCA, AZGP1, ITM2A, ID4, RPA3, IDH2, PPP3CB, NPM3, TSPAN8, NFAT5, ALOX5, UFL1, RNASE6,
CHI3L1, TMC5, SPA17, EFEMP1, ZBTB18, CSF2RB, RPIA, PLA2G7, GRAMD1C, IFI44L, LRRN3, IRS2, COL14A1, HSD11B1, TMX4, LCN2, BPI, DDX60, FBLN1, EPHA4, NPY, RNF144A, CADPS2, KRCC1, PRKCB,
ABHD2, HOPX, FGR, MAD2L1, PRUNE2, VCAN, PCDH9, ANXA1, FAM111A, PSD3, RSL24D1, BPHL, COX7A1, ICA1, NUDT11, CYB5A, MEIS2, LEPR, MLPH, ZNF518A, GZMA, S100P, THAP10, AKAP7, SULF1,
ZDHHC11, GMPR, TMEM158, CTSK, HPGD, TPSAB1, PHYH, MYBPC1, IFI44, CIAO3, DEFA4, TBX3, GYG1, AGPAT5, ENPP4, LYN, THYN1, CDS1, MDK, TGM2, HEPH, PENK, GCA, PLK1, AGR2,
PDLIM3, RGL1, TNC, ZNF217, MAF, RAB23, ATP1A2, CD1C, KCNAB1, ADRA2A, SGMS1, HGD, CCL22, CHMP6, ADAM9, PDE4DIP, NIPSNAP2, HLA-DMB, CSTF2T, F5, GNG4, DLD, ETFA, SERPINF1, TRIB2,
SVIL, PRPF4, DDAH1, ABCC4, RARRES1, PPA2, TM7SF2, CD38, DOCK4, MSMB, EPB41L4B, EPCAM, SNAP25, ACP6, FA2H, PBX1, GLUD1, TNFAIP6, LACTB2, ACO1, SNHG32, SLC16A4, ACSM3, PPM1H, TEX30,
CAV2, KLK2, TMPRSS4, FAM3C, NCAPD3, PTGER4, ASPN, SPRY2, TMEM254, GPX2, ALDH5A1, COL4A3, RACGAP1, PAMR1, PAN2, MAP3K5, GATM, APOBEC3G, C14orf132, PTP4A2, RNASE1, MX1, CD1E, LUM, DCXR,
RASGRP1, CCL4, MRPL33, STOML2, CD48, TOB1, NEFH, PRG2, BASP1, TMEM168, HOXA11, COXFA4, ADK, LGALS3, DIP2C, MMP7, ZWINT, NFIB, ENC1, FXYD3, PPP3CA, DKK3, LAMP2

Decreased expression (249):
MAGEA3, HSPB1, FBXO11, MAGEA12, IFITM3, NUDT9, MAGEA1, AQP3, HMOX1, GNAS, GOLT1B, ABCC5, RBM34, SLPI, ASS1, KRT6A, MT1X, ZNF91, IFITM2, KLF5, SPINK5, CLTB, AMDHD2, KRT18, CXCL14,
NPTX2, CADM1, CXADR, STAT3, DHRS2, KRT14, CA12, L1CAM, IFITM1, SPRR1B, TNS3, PIEZO2, AIM2, GAB2, KLF6, NEAT1, SIRT3, KRT5, SOWAHC, STAB1, CNOT4, EIF2S3, SPRR2B, PUF60, C1QA,
IL6ST, KRT13, DNM1L, FAM110B, FABP5, CRABP1, C1QB, SERPINB5, DNAJB2, SPRR3, PDGFD, MRPL18, CD36, SCNN1A, KRT6B, S100A2, SFN, KIF5C, JMJD6, KRT17, LYPD3, MVP, SST, BMP2, ELL2,
CD55, SGCE, TMEM176B, PLIN3, MKNK2, CLCA4, FGFBP1, CLU, OSBPL10, SS18, MAGEA4, IKZF1, KRT16, SULT1A1, MT1H, DSG3, SEC14L1, MMP10, IL13RA2, MT2A, MT1HL1, S100A11, TUBA4A, RHCG, PLVAP,
JADE2, CTTN, ARHGDIB, RETREG1, RFTN1, FKBP5, RABAC1, KRT1, EDN3, KRT15, KHDRBS3, HSPA6, COG7, PRDX1, BFAR, TNIP1, FCGBP, QPRT, F13A1, CACNA2D2, TRIM29, XPO7, NSG1, MT1G, HSPH1,
HS2ST1, TNFRSF1A, TLE5, SPRR1A, WNK1, A2M, MAP4K4, H2BC5, TUBB6, LRRFIP1, PLIN2, TIMM13, RETREG2, PDE2A, PARN, SLC39A14, TCTA, CD163, YIPF5, PLK2, KCNJ15, HSPA1A, DSC2, MBD2, SERPING1,
SLC43A3, PPFIA1, PLEKHM1, CLEC2B, COL9A3, ITGA6, CA2, EZR, ACTN4, CRK, PRSS8, CLCA2, GNAI1, ZFAND5, TRIB3, CREB1, TCP1, RTN4, SCAF11, KLF4, PQBP1, BUD23, PODXL, GALNT14, MT1E,
SULT1A2, IL6, MACO1, CRCT1, COPS7A, RSL1D1, S100A7, RAB11FIP1, HSPA8, CASP2, EGR1, F2RL1, MTMR12, MALL, AP3D1, RFC2, EPHA2, MYBL2, CHST15, STIP1, FTSJ3, ITM2C, INSR, DENND1B, PXDN,
TNFSF10, PITX1, ECM1, PI3, STK10, KLF7, YIPF3, PSMC5, COL2A1, TENT5A, U2AF1, TGFBR2, SLC20A1, ACD, DSP, RABEP2, PAGE1, HARS1, LOXL1, CGA, ZMYND8, BPGM, CTNNA1, DBN1, PERP,
PIM2, IDE, CRYAB, CD59, ISG20, CRIP1, AGPS, SEL1L3, ITSN2, NCOR2, NFE2L1, TFPI, PKD1P1, MICB, ETS1, HEATR1, KPNA4, CTSL, MSX1, RGS13, DCHS1, MRC2, PIP, SLC2A5
